# GRK6 knockdown 96h A375

Organism: Homo sapiens
Source: Enrichr library L1000 Kinase and GPCR Perturbations
Set type: genes differentially expressed after knockdown, knockout, mutation or overexpression of the named gene
Resource: https://clue.io/

Up-regulated or higher (300):
CHEK2, GAS8-AS1, TREML2, RPL13, FGD1, NPEPL1, USP9X, AIMP2, GJA3, PLCB3, LZTS1, MAST1, RAB4B, WSCD2, PARD6A, RAPGEF1, CHRM4, IBA57, VASP, IFT38, SDC2, DENND2A, NMUR1, PDCD6, KIAA0509,
HCN2, GBX1, WDR45, CIRSR, RDH8, MVK, TMEM74B, DNAH17, MUM1, AKT2, HOXA5, PIGL, LRRC14, EIF3E, RASA3, MKRN7P, RRP12, H2AC4, ZNF224, DOCK6, TBC1D29P, FAM20B, SLC1A6, C22orf31, RAPSN,
PSPN, UROD, NAA60, NOTCH1, OXCT2, GPR137, IKZF4, ASMTL-AS1, BFAR, PAX1, CRYGC, DNAJA4, C10orf88, GALK2, OTOF, NYX, EXTL3, DDX3X, IGKV1-5, ZBTB17, KIFBP, CLTCL1, GLRX3, MRPL41, FUT7,
HSD11B2, OSBPL7, HLX, CEP41, CCDC81, FGF7, GLI2, TCEA2, KIAA0930, BTRC, EXOC3, GABRB1, ASCL3, ZNF639, PDIA3, RPL37, TRAPPC9, KIR2DL4, PCDHGA11, DNAH9, DUS1L, NENF, ENTPD5, CLUHP3, SELENBP1,
SIGLEC7, INSL6, CCDC22, WHR1, SSBP1, GATA2, SIX5, VCX2, ZNF74, PRM1, RPS25, SATB1, SAMD14, CD40, LOC100131510, NFATC1, MUC13, SIRT5, TF, MSANTD2, FLII, PRKCG, EPN2, CROCC, SARDH,
BTG2, TSKS, CROCCP3, MYH15, HYDIN, SIPA1L3, TUSC2, RGS12, CCDC9, CBX2, SFRP1, SOX9, SLC35C1, ALX3, KCNA10, LIMK1, COLQ, DISC1, PSG11, ALDH1B1, CEP164, TRMT1, PDX1, ZNF221, SETD3,
F11, SINHCAF, TEX28, ATG3, TRAPPC13, ARID3A, ZNF354A, PKD1, CCIN, FAM215A, SPINK4, DNAJC4, ANKRD53, KAZN, MIR622, BARX2, HOXB8, POGLUT1, C19orf73, SLC9A3, HS6ST1, LMTK2, NEUROG3, CDK5R1, DNM2,
DUX4L8, CSNK1G1, NME5, AMH, ACTL7B, DLK2, MED8, PEX16, TELO2, MAPK7, ATF5, NR0B2, MCOLN1, PCDH12, DEDD, RAPGEF3, DCHS1, AANAT, KMT2D, KATNBL1, KCNC2, PIK3IP1, DTNB, DCAF15, NFKBIL1,
TONSL, TDRD12, AGAP2, RGS11, PDGFB, FGFR2, APOA4, MAPK4, FAM182A, INTS1, SOAT2, FBL, CACNA1E, APOBR, IL1B, EEF1AKMT2, KLHL35, SYK, ACOX1, NOVA2, ALPI, CELSR1, KIF25-AS1, ITFG2, MAP2K7,
CGA, NCOR2, PPP1R9A, HCG4B, SLC9A2, AVPR1A, PDPR, VASH2, NLGN3, MAP4K5, SPATA7, IL9R, P2RX3, SIGLEC8, NFRKB, SLC18A3, LPIN1, HOXC5, HTR5A, ZNF79, E2F4, RO60, THRA, GABRR2, CACFD1,
DSCC1, DHX34, ZNF324B, FHIP2B, HNF4A, KXD1, CEBPE, SLC6A11, RECQL5, GFER, MARK2, RPL23AP53, PRDM5, PTCD1, NCR2, HGC6.3, MTHFR, RTL8A, DLGAP4, CES1P1, OR7C1, RAI14, SLC4A5, BMP10, ITIH1,
AKAP8, DMC1, DCAF4, PPP2R2B, F10, RPS28, CFDP1, MEX3C, TMEM143, PIPOX, UCN, DUSP22, ECSIT, TKT, INF2, HERC1, RPS17, RPL14, OCLM, RXRB, MMP17, GABRB2, MGAT5, GLB1L, SIK2

Down-regulated or lower (300):
ZNF556, BTBD1, RRH, PSMB8, YY2, NCOR1, CCDC134, LINC03124, MED31, ITPR2, NOL12, FOXN1, IPPK, NECAB3, BTN1A1, GPR4, MAGEC2, ME1, KRT35, CLEC1A, PEF1, NDST3, VAPB, SPTLC1, GRB14,
ATF6, DEXI, ACADVL, TES, PREP, NCBP3, PHACTR2, ADAM2, TIMP4, TCAF1, TIMELESS, SLC6A5, DAB2, TCHH, TEX2, TRMO, RTN4, SLC35F2, TMCO1, CYP2A7, TGFBI, ZSCAN12, TBC1D10B, C11orf58, SIRPB1,
PDIA6, RGSL1, POGZ, DIRAS3, UBAP1, AP5S1, TNFRSF17, KDM4D, ARFIP2, ANXA13, CAPN9, KCND3, REST, TAS2R16, CEP104, PIGK, SLITRK2, DST, TTC39A, TMX4, GLMN, HGSNAT, TMPRSS11E, CNGB3, MFSD6,
CDC27, AP1S2, EPOR, SBNO1, NELL1, ATXN7L1, LILRA5, SNRPG, SLC19A3, CFAP298, CEP97, MRM1, PTPN14, KRT37, TNFRSF10D, SCAMP2, CHD9, RAB15, PRKCA, FGF16, BCAP29, RWDD2B, STAC, NUDT7, TAPT1,
SLC8A1, DOCK2, UBA2, FCN2, CLEC1B, RERE, KIR3DX1, NIN, EEF1E1, AP1G1, KDELR2, CAT, IFNA10, S100A6, CCND3, NACA2, GAPVD1, GPR52, ABHD17B, TMEM242, BABAM2, PRR5, ARFRP1, KDM3B, GREB1L,
MTCH2, FGFR3, CLSPN, FSCN1, SOSTDC1, NVL, ADAM19, NSL1, SUOX, DOK2, CCKBR, HMGN5, GNB1, RPL13P5, ASMT, NRSN2, G6PC3, SLC36A1, MAP3K9, SMAD5-AS1, NRXN1, GSTM5, PLIN3, PSMD7, EXOG,
UBA5, SCEL, PHLPP2, HNRNPA3P1, SPCS3, ZBTB33, MAGEC1, ULK4, SYT11, AZI2, NDUFC2, GPN1, TSPAN4, DDX23, PPID, HIPK3, TMED5, RPS6KB1, LOC100499177, FSTL4, ITK, OR1E1, GPR50, SLC17A1, HOXA1,
TAS2R13, CREBL2, AGFG2, PDE6A, AR, SMC3, DHX15, PNP, MCM6, ENOX2, USP18, S1PR4, MYO5C, KARS1, GLE1, ARFGAP2, EFHD2, SIKE1, LRRC15, CBX5, INSL4, PARN, POLR3F, FBXO5, ADAMTS12,
SARS2, HS3ST1, EPCIP, TAS2R7, BBS7, SAYSD1, KLHL4, ALDOAP2, PGGT1B, ZIC4, RNASE2, RAB40A, RPA2, ONECUT1, PLD1, ERC2, KCNJ3, NR6A1, OCM2, GPR18, AZGP1P1, NEMP1, DCLRE1B, COX10, MORC3,
TRIM45, BLMH, SECTM1, POLA2, USP13, SNAP25, SERPINB6, RIF1, SPIN1, ZCCHC4, ADAM20, FTL, INTS12, CAPN1, NKX2-1, CD160, R3HCC1L, CTNNA3, CTNNA2, FAM234B, P2RY1, SORT1, CD28, OTULINL, YAP1,
SCP2, PGRMC1, LDHB, PRDM2, TYMS, BACE1, UBIAD1, KLRK1, COTL1, IRAK1, MAGEC3, THPO, TMEM109, EHBP1L1, TGFB1, TCL1B, MR1, C5, FMNL1, SNX11, PBOV1, RPA4, PNPO, GGA2, DLEU1,
TMBIM1, APOL6, NCAPG, UBE2A, GNA11, S100A13, KAT7, MAN1A2, NAA16, FBXL18, GNL3LP1, POU2F3, TMEM41B, OSTM1, MBNL1, SFMBT1, PARD6B, CGRRF1, PDCD2, NIPSNAP1, ERO1B, CRYZ, ADAM7, POLR2K, KLHL7
